# probucol mus musculus gpl9523 gds3616 chdir

Organism: Mus musculus
Source: Enrichr library Drug Perturbations from GEO 2014
Set type: genes differentially expressed after treatment with a drug or compound
Resource: http://www.ncbi.nlm.nih.gov/geo/

Up-regulated or higher (114):
1700030K09Rik, 6430706D22Rik, 9030619P08Rik, Acnat2, AI451617, Arl2bp, Asap2, Asns, Avpr1a, BC016495, BC050811, Ccnb1ip1, Chic1, Chp1, Clec4g, Crebrf, Cry1, Cryga, Csad, Cyp26a1, Cyp2b10, Cyp2b13, Cyp2c50, Cyp2c54, Cyp8b1,
D630039A03Rik, Dalrd3, Ddc, Ddx20, Defb1, Dnmt3b, Dusp1, EG545570, EG629132, EG664867+674979:LOC674979, Elovl3, Fam117a, Fst, G6pc1, Gna14, H2-T13, Hdac1, Hdhd3, Hectd2, Hmgcs1, Ifi204, Ift57, Igfbp1, Inka2, Insc,
Jchain, Jun, LOC233614, LOC434218, LOC622469, LOC634555, LOC640248, LOC640746, LOC665001, LOC669267, LOC670438, LOC676581, Mal2, Manbal, Meiob, Mid1ip1, Mme, Mpp4, Mup3, Mvd, Mvk, Nfe2, Nhsl3, Npr2, Nrep,
Nrp2, Obox3-ps6, Or52a20, Patj, Pbxip1, Pde4b, Pdgfc, Ppp1r10, Rmdn3, Rnf125, Rps27a, Rps4l-ps, Sdr9c7, Sema6b, Serpina4-ps1, Serpinb1a, Sf3b4, Skp2, Slc25a25, Slc39a2, Slco1a1, Sntg2, Socs2, Spring1, Srsf5,
Sycp2, Tmem250, Tmem267, Trim12a, Trim30d, Tsc22d1, Tubb2a, Tubb2a-ps1, Unc13b, Vnn1, Zfp810, Zfp931, Zfp971, Zfp975

Down-regulated or lower (76):
- A1cf (APOBEC1 complementation factor)
- Adcy3 (adenylate cyclase 3)
- AK220484
- Apol10a (apolipoprotein L 10A)
- Arhgef26 (Rho guanine nucleotide exchange factor 26)
- Ark2n (arkadia (RNF111) N-terminal like PKA signaling regulator 2N)
- Arrdc3 (arrestin domain containing 3)
- Ascl1 (achaete-scute family bHLH transcription factor 1)
- BC085284
- Bco1 (beta-carotene oxygenase 1)
- Btla (B and T lymphocyte associated)
- Ca8 (carbonic anhydrase 8)
- Cbl (Cbl proto-oncogene)
- Ccnb1 (cyclin B1)
- Cd44 (CD44 antigen)
- Cecr2 (CECR2, histone acetyl-lysine reader)
- Cib3 (calcium and integrin binding family member 3)
- Clec2e (C-type lectin domain family 2, member e)
- Clec2h (C-type lectin domain family 2, member h)
- Creld2 (cysteine-rich with EGF-like domains 2)
- Cxcl1 (C-X-C motif chemokine ligand 1)
- Cyp2c39 (cytochrome P450, family 2, subfamily c, polypeptide 39)
- Cyp3a16 (cytochrome P450, family 3, subfamily a, polypeptide 16)
- Cyp3a44 (cytochrome P450, family 3, subfamily a, polypeptide 44)
- Dennd4c (DENN domain containing 4C)
- E2f2 (E2F transcription factor 2)
- EG665081
- Gde1 (glycerophosphodiester phosphodiesterase 1)
- Gdf15 (growth differentiation factor 15)
- Gdpd3 (glycerophosphodiester phosphodiesterase domain containing 3)
- Gm9292 (predicted gene 9292)
- Gsta1 (glutathione S-transferase, alpha 1 (Ya))
- Gzma (granzyme A)
- H2bc22 (H2B clustered histone 22)
- Hspa1b (heat shock protein family A (Hsp70) member 1B)
- Kansl1 (KAT8 regulatory NSL complex subunit 1)
- Kyat3 (kynurenine aminotransferase 3)
- Lcn2 (lipocalin 2)
- LOC269389
- LOC434495
- LOC435518
- LOC635668
- LOC670480
- LOC671237
- Marco (macrophage receptor with collagenous structure)
- Mt1 (metallothionein 1)
- Mtnr1b (melatonin receptor 1B)
- Nudt15 (nudix hydrolase 15)
- Orm3 (orosomucoid 3)
- OTTMUSG00000010207
- OTTMUSG00000010657
- Phlda1 (pleckstrin homology like domain, family A, member 1)
- Prelid2 (PRELI domain containing 2)
- Prom1 (prominin 1)
- Prss8 (serine protease 8 (prostasin))
- Prtn3 (proteinase 3)
- Prxl2c (peroxiredoxin like 2C)
- Rnf186 (ring finger protein 186)
- Rps6 (ribosomal protein S6)
- Slc10a2 (solute carrier family 10, member 2)
- Slc41a2 (solute carrier family 41, member 2)
- Snca (synuclein, alpha)
- Socs3 (suppressor of cytokine signaling 3)
- Sult1e1 (sulfotransferase family 1E, member 1)
- Sult2a2 (sulfotransferase family 2A, dehydroepiandrosterone (DHEA)-preferring, member 2)
- Tfb1m (transcription factor B1, mitochondrial)
- Tmc5 (transmembrane channel-like gene family 5)
- Tpmt (thiopurine methyltransferase)
- Ttc7b (tetratricopeptide repeat domain 7B)
- Usp2 (ubiquitin specific peptidase 2)
- Xlr3b (X-linked lymphocyte-regulated 3B)
- Xlr4a (X-linked lymphocyte-regulated 4A)
- Zbtb16 (zinc finger and BTB domain containing 16)
- Zfp292 (zinc finger protein 292)
- Zfp874a (zinc finger protein 874a)
- Zfp992 (zinc finger protein 992)

Study: GDS3616
